# bergenin-5870

Organism: Homo sapiens
Source: Harmonizome dataset CMAP Signatures of Differentially Expressed Genes for Small Molecules
Set type: small molecule perturbation
Association: gene-small molecule associations by differential expression of gene following small molecule perturbation
Measurement: gene expression by microarray

Increased expression (100):
ACTN2, ADGRL1, AKAP5, ASIC3, B4GALT6, BMP7, BTBD8, BTG2, CAMK1, CD58, CD68, CD70, CDC25A, CDC42, CEP295, CEP68, CLCA2, CLDN17, CNTLN, COL11A2, COMT, CUZD1, ERN2, FCER1G, GPC4,
H4C4, H4C5, HIRA, HOXB2, HROB, KCND3, KCNJ8, LDB3, LILRA2, LMAN1, LMF1, LMF2, LMO7, LRRK1, MANBA, MAP2K2, MDM2, MFHAS1, MST1, MYLK, N4BP2L1, NCKIPSD, NCOR1, NDUFAF5, NDUFAF7,
NEK11, NFKBIB, NIPAL2, NUDCD3, ODAD2, PAOX, PARM1, PDE2A, PDE4DIP, PMS2P4, PRTN3, PTPN21, PTPRE, QKI, RAD23B, RANGAP1, RHPN1-AS1, RNPEPL1, ROM1, RPS3A, RTEL1, SEMA5A, SERHL2, SLC35F6, SLC43A1,
SNW1, SOSTDC1, SPTAN1, SSTR2, STK24, STX3, SULT2B1, TBC1D2B, TLE4, TMEM131L, TNFSF10, TNFSF15, TRPM4, TSPAN8, TTF1, TUBA4B, USP5, UTRN, VAMP2, WDR62, ZFHX2, ZFP36L2, ZHX3, ZNF287, ZNF589

Decreased expression (98):
- ABHD4 (abhydrolase domain containing 4, N-acyl phospholipase B)
- ALG12 (ALG12 alpha-1,6-mannosyltransferase)
- AMDHD2 (amidohydrolase domain containing 2)
- APLP1 (amyloid beta precursor like protein 1)
- APOLD1 (apolipoprotein L domain containing 1)
- ASB7 (ankyrin repeat and SOCS box containing 7)
- ATG16L1 (autophagy related 16 like 1)
- C1orf115 (chromosome 1 open reading frame 115)
- C5 (complement C5)
- C6orf47 (chromosome 6 open reading frame 47)
- CDC42EP1 (CDC42 effector protein 1)
- CDON (cell adhesion associated, oncogene regulated)
- CHMP6 (charged multivesicular body protein 6)
- CHST10 (carbohydrate sulfotransferase 10)
- CLSPN (claspin)
- CTSD (cathepsin D)
- DCAF13 (DDB1 and CUL4 associated factor 13)
- DCAF17 (DDB1 and CUL4 associated factor 17)
- DDX60 (DExD/H-box helicase 60)
- ECM1 (extracellular matrix protein 1)
- EFNA3 (ephrin A3)
- FAAP100 (FA core complex associated protein 100)
- FAM120C (family with sequence similarity 120 member C)
- FANCF (FA complementation group F)
- FBXL15 (F-box and leucine rich repeat protein 15)
- FEM1C (fem-1 homolog C)
- FIRRM (FIGNL1 interacting regulator of recombination and mitosis)
- FKBPL (FKBP prolyl isomerase like)
- FRS3 (fibroblast growth factor receptor substrate 3)
- GCHFR (GTP cyclohydrolase I feedback regulator)
- GLCE (glucuronic acid epimerase)
- GPATCH3 (G-patch domain containing 3)
- GPR137B (G protein-coupled receptor 137B)
- GTPBP2 (GTP binding protein 2)
- H1-4 (H1.4 linker histone, cluster member)
- H2AC13 (H2A clustered histone 13)
- H2AC14 (H2A clustered histone 14)
- HERC3 (HECT and RLD domain containing E3 ubiquitin protein ligase 3)
- HOXA1 (homeobox A1)
- ITPKB (inositol-trisphosphate 3-kinase B)
- KCTD15 (potassium channel tetramerization domain containing 15)
- KIAA0894
- KMT5A (lysine methyltransferase 5A)
- KRT4 (keratin 4)
- L2HGDH (L-2-hydroxyglutarate dehydrogenase)
- LIMS2 (LIM zinc finger domain containing 2)
- LOC100286895 (cell division cycle 27 homolog pseudogene)
- LRP3 (LDL receptor related protein 3)
- LRRC15 (leucine rich repeat containing 15)
- LYPD3 (LY6/PLAUR domain containing 3)
- MAN2C1 (mannosidase alpha class 2C member 1)
- MAP6D1 (MAP6 domain containing 1)
- MED15 (mediator complex subunit 15)
- MICAL1 (microtubule associated monooxygenase, calponin and LIM domain containing 1)
- MKLN1 (muskelin 1)
- NSD1 (nuclear receptor binding SET domain protein 1)
- OAS3 (2'-5'-oligoadenylate synthetase 3)
- OCEL1 (occludin/ELL domain containing 1)
- PDE12 (phosphodiesterase 12)
- PHGDH (phosphoglycerate dehydrogenase)
- PRPH (peripherin)
- PRSS16 (serine protease 16)
- PSMB8 (proteasome 20S subunit beta 8)
- PTGER2 (prostaglandin E receptor 2)
- PTTG3P (pituitary tumor-transforming 3, pseudogene)
- PXMP4 (peroxisomal membrane protein 4)
- RAB27B (RAB27B, member RAS oncogene family)
- RASA2 (RAS p21 protein activator 2)
- REPS2 (RALBP1 associated Eps domain containing 2)
- RIBC2 (RIB43A domain with coiled-coils 2)
- RIN1 (Ras and Rab interactor 1)
- RNF122 (ring finger protein 122)
- RPL10L (ribosomal protein L10 like)
- SH3BGR (SH3 domain binding glutamate rich protein)
- SLC2A8 (solute carrier family 2 member 8)
- SND1-IT1 (SND1 intronic transcript 1)
- SNORA21 (small nucleolar RNA, H/ACA box 21)
- TBC1D19 (TBC1 domain family member 19)
- TDRD7 (tudor domain containing 7)
- TGFBRAP1 (transforming growth factor beta receptor associated protein 1)
- TINF2 (TERF1 interacting nuclear factor 2)
- TMEM183A (transmembrane protein 183A)
- TPCN1 (two pore segment channel 1)
- TRAIP (TRAF interacting protein)
- TRPC5 (transient receptor potential cation channel subfamily C member 5)
- TRPV1 (transient receptor potential cation channel subfamily V member 1)
- TTBK2 (tau tubulin kinase 2)
- TTC23 (tetratricopeptide repeat domain 23)
- TUBA3C (tubulin alpha 3c)
- TUT1 (terminal uridylyl transferase 1, U6 snRNA-specific)
- UBQLN4 (ubiquilin 4)
- USB1 (U6 snRNA biogenesis phosphodiesterase 1)
- VEZT (vezatin, adherens junctions transmembrane protein)
- WASHC5 (WASH complex subunit 5)
- WNT10B (Wnt family member 10B)
- ZFAND3 (zinc finger AN1-type containing 3)
- ZNF408 (zinc finger protein 408)
- ZNF552 (zinc finger protein 552)
